Silenced gene: NFE4
Species: Homo sapiens
Database: CM4AI KOLF21J CRISPRi Gene Perturbation Atlas, Harmonizome

Up-regulated genes (231):
ABCC3, ABL2, ABRA, ACE2, ACSBG2, ADH1A, AGRN, AK2, AKR1C2, ALOX15, ANKRD55, ANXA13, APOBEC3G, ARGFX, ARHGAP15, ARHGAP40, ARMC12, AWAT1, B4GALNT3, BLZF1, BPIFC, C16orf78, C1GALT1C1L, C1QB, C3orf38,
CAPN11, CARD18, CASQ2, CCDC110, CCDC166, CCN6, CCNE1, CCR6, CD22, CD53, CDX1, CELA2A, CENPI, CHPF, CHRNB2, CLDN34, CLDN9, CLEC4G, COMTD1, COXFA4L2, CRX, CRY1, CSF1R, CSMD3, CTU1,
CYP2C8, DCDC2B, DEUP1, DGAT2L6, DLX3, DNAAF1, DRC2, DTX1, DUXB, DYDC1, EBF2, EEF1AKMT3, EFEMP1, EI24, EOMES, EPOP, ETNPPL, EXT2, FAM209B, FCER2, FITM2, FOLH1, FOXA2, GATA2, GATA6,
GDA, GIMAP2, GLIS2, GLRA2, GNAT2, GNG5B, GOLGA6L7, GOLGA8R, GPBAR1, GPR179, GPRC5D, GRAP2, GSTT2, H2BC3, H3C13, H3C3, HHEX, HNF4A, HOMER3, HUNK, IFIT2, IFT22, IL18R1, IL19, INMT,
IQCH, IRX4, ITGB7, KCNT1, KLF1, KLF9, KLHL14, KLHL41, KLHL6, KLRF1, KRTAP2-2, LDHC, LEKR1, LGSN, LITAFD, LOC124903233, LRRC32, LRRC70, LRRTM3, LY6G6C, LYPD5, MAP3K7CL, MBOAT1, MEIOB, MGARP,
MOS, MPIG6B, MRC1, MVB12A, NAXD, NBPF3, NEK11, NOVA2, NPPC, NUPR1, NYX, OR14A2, OR5B2, PADI6, PATE4, PCDHA3, PDCD1, PDIA2, PDZRN4, PERM1, PLPBP, POU5F1B, PPP1R8, PRR35, PTGER4,
PTPN1, PXT1, RABGEF1, RANBP10, RCHY1, REDIC1, REL, REXO5, RHOBTB1, RIIAD1, RIMBP2, ROBO4, RTL6, SAMTOR, SARS1, SASH3, SCIN, SCRT1, SDCCAG8, SEMG1, SERPINA10, SERPINC1, SGPP2, SHISA8, SIMC1,
SIX6, SLC22A14, SLC23A3, SLC2A5, SLC30A5, SLC39A5, SLC45A2, SLC5A1, SLCO2B1, SMIM5, SMPD4, SNIP1, SOX30, SPATA9, SPATS1, SPG7, SPMIP3, SPMIP8, SPOCK3, SYBU, SYTL4, TAGLN2, TARS2, TBC1D22B, TCEA3,
TDO2, TEDC2, TIMD4, TINAG, TIRAP, TMED6, TMEM154, TMEM171, TMEM176B, TMEM186, TMEM217, TMEM236, TMEM259, TMEM52B, TMEM86B, TNFRSF19, TNFSF10, TTC9B, TTK, TTLL8, UMOD, USP50, WDR72, WNT8B, ZMYND12,
ZNF12, ZNF260, ZNF593OS, ZNF843, ZNF860, ZPLD1
